Organism: Homo sapiens
Source: Enrichr library MCF7 Perturbations from GEO
Set type: genes differentially expressed in MCF7 cells after a perturbation
Resource: http://www.ncbi.nlm.nih.gov/geo/

Up-regulated or higher (241):
SMIM5, MAFK, ST3GAL1, MYO5B, IRF2BPL, RPS25, GTF3C6, SNHG16, GEMIN5, USP3, LYSMD3, SLC71A3P, RPS16, SYT12, CTTN, DTX3L, ACTB, RPS7, GDE1, RAB5IF, MRPL2, MTPN, ZNF581, HNRNPK, TEX19,
SMAP2, NOL10, DLL1, RPL14, NELFCD, SIPA1L2, PTGR1, UBQLN4, LOC100288104, DNAJA4, LIN7C, BMF, RAB27B, LOC100288152, AMER2, NFKBIZ, EIF4G2, CUX1, NPM1, RPS6, MAL2, RASA2, IGF1R, FKSG49, DNM1L,
SDE2, AHRR, NIP7, SLC35A4, CYTOR, TMEM192, NEAT1, RAD23B, AMMECR1L, SHISA5, DPCD, DANCR, SNHG29, GSKIP, SLC44A1, ZNF598, BOD1, RPS13, PTPRJ, KPNA4, TMEM45B, NIFK, GPR157, PEDS1, ZBTB33,
GRHL3, SLC16A7, WASF2, ARF3, NIBAN2, MTREX, EIF2A, LOC100506295, SLC25A3, NOB1, MRPL21, PRXL2C, PRELID1, DLX1, ARF1, PRXL2A, KRT80, LACTB, ESRP1, RPL4, RASA3, IAH1, DDX21, MFHAS1, MALAT1,
DAZAP1, KARS1, HSP90AB1, TBCK, BLOC1S4, RPL9, GAS5, PRR29, KMT5C, RPL19, NOPCHAP1, NDUFA12, GASK1B, SNX33, HM13, ECE2, DTD1, PSMB2, SNHG19, SINHCAF, SLC16A14, C14orf119, RPL17, RCC2, TLCD1,
UXS1, FBXL19, C22orf39, MB21D2, ZNF622, KLHL5, SUGT1, UBALD1, LYSMD2, RPL30, PPDPF, ATP6V0E1, GLTP, EBPL, FAM219A, FOSL2, DHX33, OTULINL, MT-ND4, NSFL1C, TRAFD1, ATAD3A, CRTC2, ZFAS1, LRP8,
RPF2, SLC6A6, ATOH8, TMTC2, RTN3, NAA20, KIF28P, KAZN, CSNK2A2, HSPA8, NOP58, RPL37, EGLN3, EEF2, NME7, TARDBP, CFL1, SNHG8, ATP8B1, SRXN1, RNPS1, EDC3, ALYREF, COA6, CAPNS1,
YRDC, LOC648987, MGST1, HSD11B1L, IRF2BP2, RUNX2, YWHAG, UGCG, FLRT3, MRPL47, GLDN, ZNF146, DPH7, EPB41L4A-AS1, BCL9L, GPAT3, LRATD2, NDUFAF2, SRP14, EIF3D, VANGL1, GOLM2, DCAF13, RBMS1, NTN4,
ELF3, MRPL30, THBD, CIAO2A, LINC00673, AKT1S1, MTLN, RPL12, RPL27, PDCD2L, CABLES1, ABRACL, TRMT10C, FOXA1, PPP1R15B, PIWIL2, CTDNEP1, ACTG1, RPL34, PARK7, MRPL36, AK3, RNF149, NBPF1, RPL7L1,
SNHG17, SAMD12, ERO1A, NMD3, GDI2, BCCIP, PITPNM2, ALDOA, ZKSCAN1, YTHDF2, PI16, SEC61A1, BOLA3, MRPL4, ZFAND2A, DCAF6

Down-regulated or lower (359):
ABHD2, ACAD11, ACBD6, ACOT4, ADI1, AGR2, AGR3, AIDA, AKTIP, ALKBH5, ALKBH6, ANLN, AP1M1, ARF6, ARFGEF2, ARMC1, ARRDC3, ATAD2, ATL3, ATP5MK, ATP8B2, B3GALNT1, BARD1, BEX2, BEX5,
BRI3BP, BRIP1, BRK1, BTBD6, C12orf57, C12orf75, C17orf58, C19orf33, C1orf226, C2orf69, C8orf76, C8orf82, CBX3, CBX4, CCDC117, CCDC59, CCDC74B, CCNB1, CDC26, CDCA3, CDT1, CDV3, CENPL, CENPW, CEP78,
CGGBP1, CHCHD1, CHTF8, CITED4, COMMD1, COPS9, COX14, COX16, CREB3L4, CUEDC1, CWC15, CXXC5, CYB561D1, DAD1, DCAF4, DCAF7, DCLRE1B, DDX39B, DEGS2, DEPDC1, DHTKD1, DHX40, DNAJB11, DNAJC1, DOK7,
DPY30, DYNC2I2, DYNLT2B, EEIG2, EFR3B, EGR1, ELAPOR1, ELOB, ELOVL7, ELP2, EMC4, EMP2, EPB41, EVL, EXOSC6, FAM162A, FANCI, FAU, FBXO22, FBXO5, FGD5-AS1, FKBP5, GALNT4, GATA3-AS1, GFRA1,
GID8, GLCCI1, GOLGA2, GPBP1L1, GPHRB, GPR108, GPSM1, GRHL1, GTF2A1, GUK1, H19, H2AJ, H2AZ2, H3P6, HACD3, HDDC3, HDGFL2, HENMT1, HEY2, HINT2, HMCN1, HMGB1, HMGB3, HNRNPA1, HNRNPA2B1,
HP1BP3, HYLS1, IFITM10, IK, ISCA2, KCNH3, KGD4, KIAA0319L, KITLG, KLHL12, KLHL36, KNSTRN, KRTCAP2, LFNG, LINC00847, LINC00992, LMAN1, LMBR1, LOC100133660, LOC100288675, LOC100288985, LOC100505711, LOC100507025, LTAP1, LURAP1L,
MAD2L2, MAF1, MAFB, MAGT1, MAP3K1, MAPK1IP1L, MARCKS, MBOAT1, MCM8, METTL23, METTL2B, MFSD11, MORF4L1, MRFAP1, MRPL27, MRPL41, MRPL51, MRPL52, MRPL53, MRPL54, MRPL57, MSTO1, MT-ATP6, MT-CO3, NAA38,
NBPF15, NDUFB10, NECAB1, NEURL1B, NICOL1, NONO, NOTCH2NLA, NR2C2AP, NRAS, NRM, NT5DC1, NUCKS1, OAZ1, OCIAD2, ODF2, OPN3, OSTC, PAIP2, PARD6B, PCDH10, PCDH7, PCYOX1, PDPK1, PDZD11, PEAK1,
PET100, PGCKA1, PGR, PHF13, PHPT1, PKIB, PLEKHF2, PLXDC1, PNKD, PNPLA8, POLDIP2, POLE4, PPIA, PPIL3, PPM1D, PPM1E, PPM1K, PPP1CB, PPP1R35, PPP4R3A, PPP6C, PREX1, PRICKLE2, PRSS23, PSMG3,
PYM1, RAB30, RAB3D, RABEP1, RBIS, RBM8A, RELL1, RGS22, RHNO1, RHOBTB3, RHPN2, RMI2, ROMO1, RPL11, RPL18, RPL28, RPL35, RPL35A, RPL6, RPL7A, RPS10, RPS11, RPS24, RPS27A, RPS3A,
RPS5, S100A16, SACK1B, SACK1D, SASH1, SCARB2, SCYL2, SDHAP2, SEC11C, SELENOH, SF3B6, SFXN2, SGK3, SHMT1, SKA2, SKI, SLC16A6, SLC25A40, SLC26A11, SLC26A2, SLC35B2, SLC38A1, SLC38A2, SLC66A3, SLC7A2,
SLITRK6, SMIM14, SMIM7, SNAPIN, SNHG6, SNRNP200, SNX3, SNX30, SORT1, SOX2, SPAG7, SPIN4, SPINK7, SPOPL, SRGAP2C, SRP68, SRSF9, STARD10, STARD7, STMN3, STUB1, SULF2, SURF4, SYAP1, SYTL2,
SYTL4, SYTL5, TCEAL3, TCF19, TDRKH, TEDC1, TET2, THOC3, THSD4, TIFA, TIMP2, TM7SF3, TMBIM4, TMED8, TMEM116, TMEM14C, TMEM164, TMEM185AP1, TMEM205, TMEM54, TMEM60, TMEM64, TMEM9, TMPO, TOB1,
TOMM6, TRAPPC1, TRIM45, TRPT1, TSEN54, TSLIG1, TSTD1, TUSC1, TXNDC11, TXNDC17, UBA5, UBE2T, UBE2Z, UHRF1, UHRF2, USP32, VAPB, WAC, WDR54, YAP1, YPEL3, YPEL5, ZBTB8A, ZDHHC12, ZDHHC20,
ZDHHC5, ZFYVE21, ZG16B, ZNF367, ZNF627, ZNF664, ZNG1A, ZNRF3, ZSWIM5

Set: dioxin GDS2745 mcf7:103
Study: GDS2745
